Organism: Homo sapiens
Source: Enrichr library RNAseq Automatic GEO Signatures Human
Set type: genes differentially expressed between conditions of a GEO RNA-seq study

Up-regulated or higher (250):
ABCD4, ABL1, ACIN1, ADAM33, ADAMTS2, ADAMTS7, ADORA2A, AKNA, AKT2, ARAP1, ARHGAP17, ARHGEF40, ATG16L2, ATN1, AXIN1, BAZ1B, BCORL1, BMP1, BRPF1, C1orf226, CAPN15, CASC3, CASKIN2, CCDC102A, CDC42BPG,
CDKN2C, CERS4, CGN, CHD4, CIC, CIZ1, CLCN7, CLDN15, CLIP2, COBL, COL1A2, COL27A1, COLGALT1, CREBBP, CSF1, CTC1, CTDSP2, DENND2A, DHX34, DLG5, DNASE1, DOCK6, DOT1L, DPP9, DVL2,
ECE1, EDA, EHD2, EHMT1, ELMOD3, ENGASE, EPN2, ETV4, F10, FAM193A, FANCC, FANCE, FBRS, FBXL7, FLCN, FLII, FMNL3, FOXO4, FYCO1, GALNS, GAREM2, GFOD3P, HCFC1, HDAC1, HDAC7,
HIGD1B, HIP1, HMBOX1, HSD17B1, HSPB7, IFT140, IKBKB, INPP5D, INPPL1, ISYNA1, ITGA10, ITGA11, ITGB5, ITPKB, ITPRIP, JRK, KANK2, KLF15, KMT2B, KSR1, LAMB2, LRCH4, LRP4, LRP5, MAP3K3,
MAPK7, MAPKAPK2, MAPKBP1, MARCHF8, MDGA1, MED12, MEX3A, MGAT1, MICAL3, MICALL2, MLLT6, MLYCD, MOB3C, MRGPRF, MTCL2, MTSS2, MXD4, MYO1C, NBEAL2, NBPF9, NCKAP5L, NCOR2, NDOR1, NFATC4, NFIC,
NFKB1, NFKBIA, NIBAN2, NKD1, NOTCH1, NOTCH3, NUP188, NXF1, NYNRIN, OTULIN, PARD6G, PCNX3, PDGFRB, PER1, PGAP6, PHF12, PHF19, PHF21A, PHRF1, PLCB3, PLCG1, PLEKHG2, PLEKHM1, PLXNB1, PLXNB2,
PLXND1, POGK, POLDIP3, PPFIBP2, PRELP, PRICKLE3, PRKX, PRX, PTBP1, PTPN23, PXDC1, PXN, RAD52, RAF1, RALGAPA2, RAPGEF3, RBM38, RBMS2, RBPMS, RBPMS2, RELA, REPIN1, RFX1, RGL2, RIPOR3,
RNF216, RP11-793H13.10, SCRIB, SETD1A, SGPL1, SH3GL1P1, SIPA1, SKI, SLC12A7, SLC37A2, SLC43A3, SLC4A2, SLC6A12, SMARCC1, SMG5, SMTN, SNX33, SOX12, SOX13, SPECC1L, SPEN, SRGAP1, SRPX2, SRRM2, STAT5B,
STK10, SUFU, SYDE1, SZRD1, TAF3, TAF8, TBC1D2B, TBX6, TCF3, TEAD2, TEPSIN, TGFB1I1, TGIF2, TLN1, TMEM184B, TNS1, TOP3B, TP53I3, TRIM56, TRIM8, TRIP10, TTC31, TYK2, U2AF2, UPF1,
USP21, VASP, VAT1, WDR81, WSCD1, WWC3, XRCC3, ZBTB12, ZBTB40, ZBTB47, ZBTB7B, ZC3H18, ZHX2, ZHX3, ZNF316, ZNF384, ZNF438, ZNF592, ZNF609, ZNF618, ZNF646, ZNF69, ZNF740, ZNF853, ZSWIM8

Down-regulated or lower (250):
GABARAPL1 SLC4A1AP NDN SNAPC5 UQCC6 TRAPPC6B KCNV1 SCFD2 TOMM20 COPS7A BEX4 CISD1 MRPS10 THOC7 CRH NDUFAB1 NFU1 PCSK1 NEUROD6 GLO1 PSMB2 PNOC TOMM70 ZMAT2 EIF3M
SLC32A1 YWHAZ SEH1L PSMA5 BTBD10 SPATA7 NDUFA9 MRPL32 TBCC RTCA NAP1L5 EID2 PWP1 JAKMIP1 RGS4 SRSF12 FAM174A GGCT C3orf80 SLN ABRACL TCEAL5 CDKN3 ATP6V1G2 BEX5
PPCS CHP1 COX7A2L NIPSNAP1 EID2B BEND5 NAA20 FUNDC1 ORC5 HMGCLL1 RAMAC MRPL15 SPCS1 PSMG1 BLOC1S2 AGBL1 UBE2V2 ERLEC1 ASAH2B RPH3A SPTSSB VMA21 UBE2V1 CMAS DENR
PRKN GALNT11 ADRA1D ACTR10 DNAJC19 NDUFC2 PPEF1 ADCYAP1 DSTN DDX10 SCG3 NUP93 ATXN10 SSBP1 PSMA1 MTCH2 CORT SDHAF4 RPL7L1 PENK PSMD1 PFN2 NIT2 PGAM1 FAM162A
TAF9 NDUFB5 COPS8 ATOH7 ROBO2 NECAP1 HMGB3 LYRM1 FEN1 SMYD3 PARP2 ARL1 BDNF AGBL4 ARL4D MRPS16 PPIH CDS1 SEC22A EAF1 STYXL2 ZWILCH TERF2IP SUB1 ATP5F1C
RMND1 OLA1 ATP6V1D MED6 TM2D2 POLR2K SST MAS1 RUNDC1 RWDD2A TM2D3 SKP1 LNP1 CHCHD7 GAD1 LINGO2 POLR3F ICA1 ATXN7L3B RRAGB BZW2 TIPRL ZNF441 BABAM2 FAM81A
RTN4IP1 MPC2 DTD1 NME5 MAD2L1 SPRYD7 GSS DYNC2LI1 MRPS35 LETMD1 NRN1 ENY2 ATP5F1A CDC42 GLOD4 C2orf80 ANAPC13 STS MACROD2 EXT1 LRRC49 AP3M2 AAGAB RAB11A GSTA4
HPRT1 SIDT1 MEAF6 PFDN4 GALNTL6 FRMPD2 MCHR1 GPRASP2 MRPL30 VMA22 OCIAD1 PCYOX1L PCP4 GTF2H5 DMAC1 GAD2 CMSS1 PRMT8 SPA17 LYRM9 MAP3K13 BEX3 CDK7 RPSAP69 SRP19
CDC123 PSPC1 TXNDC15 ST6GALNAC5 TTC19 FARSB GABRA6 MRPL1 HIGD1A MRPS23 CCDC184 NKIRAS1 UBE2E3 CYP4X1 TAC1 HSPB3 FBXO16 NDUFA5 KRT5 MLIP PEX11B UNC5D ARL6IP1 GJD2 SERTM1
STAT4 REPS1 HUNK PCDH8 ARMC10 NETO1 TIMM8A FH ATP5MC3 ENTPD3 TIPE3 CEBPZOS GHITM PDCD6 MTX2 PLEKHB2 ATP6V1E1 PPP2R2B MAGEF1 VGF TIMM17A MCTS1 UBE2N TACR1 NDFIP1

Set: Fusiform Gyrus Ad Subjects GSE125583 1
Study: GSE125583
